Gene set: GPR55 knockdown 96h HCC515
Species: Homo sapiens
Database: Enrichr library L1000 Kinase and GPCR Perturbations
Set type: genes differentially expressed after knockdown, knockout, mutation or overexpression of the named gene
Resource: https://clue.io/

Up-regulated or higher (300):
ABCB11, ADAM12, ADAM5, ADGB, ADIPOR2, AIF1, AKAP4, ALOX12B, ALOXE3, ANKEF1, APEX1, ARHGEF1, ARHGEF38, ARID4B, ASIP, ASMT, ATP1B4, ATP2A1, ATP2A3, ATP5F1C, ATP5MC2, ATP6V0B, ATXN2, BCAM, BCL2L2,
BET1, BLZF1, BMP5, BTBD7, BTF3P11, C1orf21, C2orf68, CACNA1S, CARD8, CAV3, CCDC15, CCDC28B, CCDC40, CCDC69, CCL27, CCN4, CDC34, CDH9, CDK6, CDK8, CEMP1, CHRNB1, CLOCK, COL3A1, COLQ,
COPA, COX10, CT62, CXCL5, CYP2R1, DBP, DGKD, DHRS7, DHX32, DIPK2B, DLAT, DLEC1, DNAH9, DNAJC17, DNAJC3, DNPEP, DRD4, DUX4L8, EEF1AKMT2, EXOC2, FABP3, FAM106A, FAM120C, FAM182B, FAM90A1,
FARS2, FBXL8, FBXW12, FCGR1A, FCGR1BP, FDXR, FGF21, FGF3, FIRRM, FMO6P, FOXE1, FOXE3, FOXN2, FSD1, GATA4, GBX1, GCHFR, GCM1, GET3, GFUS, GGA2, GH2, GIPR, GLP1R, GLP2R,
GNL3L, GOLGA2P5, GPR173, GPR25, GPR39, GPRASP1, GPT, GREB1L, GREM2, GRK1, GRTP1, GTPBP10, H2AC15, H4C7, HAUS2, HAUS6, HCRTR1, HIF3A, HIRIP3, HLA-E, HMG20B, HNRNPA3P1, HOXD12, HRAS, HS3ST1,
HS3ST3B1, HS6ST1, HSPB7, HTR7P1, HYDIN, IGF2-AS, IL36A, INSIG1, ITGA5, JAG2, JAK3, KANK3, KCNC4, KCNJ9, KCNQ4, KDM4D, KIAA0040, KIAA0319L, KIAA1654, KIF24, KLK14, KRT19P2, KRT35, KRT5, LAMA5,
LDLR, LHX1, LINC00597, LLPH, LMNB1, LOC100130741, LOC100287590, LOC282997, LOC647070, LOC729799, LSS, MADD, MAGEB4, MAP3K6, MCM6, MCPH1, METTL25B, MFSD11, MOCS3, MORC1, MPST, MRPS14, MRPS18C, MTCH2, MUSK,
MVK, MYBPH, MYCT1, MYH7, MYH7B, MYL2, MYLK3, NCOR2, NEU2, NFYC, NHERF2, NNMT, NR2F6, NRTN, NTN3, NUP155, OPRM1, OR2H2, OTOR, P2RX2, P2RX3, PAM, PBX1, PDCD1, PDHA1,
PEX10, PFDN6, PGAM2, PGC, PIAS3, PIGO, PISD, PKD1, PKN2, PLA2G2E, PLP1, POLD1, POLRMT, POPDC3, PP14571, PPY2P, PRAMEF10, PRKG2, PRLH, PRR4, PSG3, PSME1, PSORS1C2, PTBP1, PURG,
PVT1, PYGM, RAB35, RANBP1, RAPGEF1, RBP3, RELA, ROPN1B, RORB, RPL3, RUNX1T1, SARDH, SBNO2, SCARB1, SDHA, SEMG1, SEPTIN2, SFTPA2, SHCBP1L, SLC16A10, SLC25A13, SLC27A3, SLC5A4, SLIT1, SMAD6,
SMYD2, SNRNP25, SNTG2, SOX1, SPACA1, SPAG7, SPIDR, SPTB, ST8SIA3, TAF1D, TBCE, TBX4, TCEA2, TCHH, TCP10L3, TDP2, TEF, TEX13A, TH, THOC5, TIA1, TIMM50, TNS4, TOP3B, TREML2,
TRPC3, TRPM8, TULP4, URB1, USP49, VPS9D1, WARS1, WDR25, WDTC1, XAB2, ZFP30, ZFP37, ZIM2, ZKSCAN8, ZNF197, ZNF221, ZNF224, ZNF268, ZNF343, ZNF419, ZNF500, ZNF512B, ZNF536, ZNF675, ZSCAN2

Down-regulated or lower (300):
ABHD6, ACACA, ACAD10, ACADS, ACBD4, ADAM22, ADAMTS13, ADH6, ADK, AGPAT3, AGRN, AMH, ANGPT4, ANXA2P2, AP3D1, APC, APOC3, APPBP2, ARHGEF16, ARL4D, ART1, ASAP2, ATP5PB, ATP6V1H, AUNIP,
BBX, BCAP29, BCAS2, BFSP2, BIRC5, BPTF, BRD7P3, C1orf50, CACNA2D3, CAPRIN1, CARD10, CAV1, CCDC7, CCDC87, CCNT1, CD180, CD3D, CD59, CD68, CDK12, CDX1, CEACAM5, CEP63, CFAP410, CFAP74,
CHRNA6, CIDEA, CILK1, CLN6, CNDP2, COL7A1, COPS4, COX17, COX7A2L, CP, CRH, CROCCP2, CRYZL1, CS, CSF1R, CSTF2T, CTNNA1, CUBN, CUTA, CYP20A1, DAB2, DCAF4, DCTN5, DERA, DMD,
DMXL2, DNAJA4, DNAJB12, DNAJC16, DNAJC8, DNMT1, DOLK, DUOX2, E2F4, EIF2S2, EIF5A2, EML1, ENGASE, ENOX2, EOLA1, EPB41L1, ERLIN1, EVI5, EXTL2, FAM153A, FAM20B, FASTK, FBXO38, FNBP4, FUBP3,
G6PC2, GALR3, GDF11, GDF5, GGA1, GGA3, GJB3, GON4L, GORASP1, GPR50, GRHL2, GRIN2C, GSK3B, GUCY2C, GYPB, H2BC15, HCFC1, HEMK2, HMGXB3, HSD17B3, HSD17B4, HSPH1, IFT122, IGSF3, IL17RC,
IL22, IMPG2, IRGQ, IRS4, ITK, JMJD1C, KANSL2, KCNE5, KIAA0930, KLF10, KLHL18, LAD1, LCMT1, LOC155060, LOC79015, LOXL3, LRP1, LRP4, LRRFIP2, LYL1, MAP3K19, MCM3AP, ME1, MELK, MICU1,
MKS1, MPP2, MPRIP, MTCL2, MYO19, MYO9A, N4BP2L2, NDFIP1, NDUFA6, NDUFB3, NFX1, NKIRAS2, NME3, NOL6, NOS1, NT5E, NTNG1, NUS1P3, OR1F1, OVGP1, OXR1, PABPN1, PACC1, PALB2, PAN2,
PBX2, PCDHB1, PCDHGA3, PCNX2, PCYT2, PDE8A, PFKFB1, PHLPP1, PIK3C2B, PIK3CD, PLD1, PLEK2, PLEKHA8P1, PLK3, PLPP3, PLS1, PMPCB, PNN, POGLUT1, POLR2G, PPARG, PPCS, PPFIA2, PPP1R11, PPP3R1,
PROZ, PRPF18, PSMA7, PSME3IP1, PTPN9, PUM3, RAP1GAP, RBM22, RBMS2, RCC1, RCL1, RECK, REXO4, RFX2, RGL2, RHD, RHEB, RHO, RIOK2, RNF10, RPA4, RPL18, RPL37, RPLP1, RPS17,
RPS27, RXRB, RXYLT1, SALL1, SAR1B, SCG2, SCLY, SEC14L5, SELENOF, SEMA4F, SEMA7A, SGK2, SH3BP1, SHMT2, SHROOM2, SIRAL2, SKAP1, SLC16A2, SLC25A32, SLC35F6, SLC38A1, SLC4A7, SLC5A7, SLC6A6, SNX29,
SOCS5, SP140L, SPAG1, SPP1, SRF, SRRM1, ST13, STEAP3, STX17, STX18, STXBP6, SULT1E1, SUN1, TADA3, TBC1D19, TIMM8A, TMEM127, TMEM255A, TMEM43, TMLHE, TMX2, TOP1, TPBG, TPP1, TRAIP,
TRIM17, TROAP, TRPV5, TSN, TSPAN3, TXNDC15, UIMC1, ULBP2, UPF3A, VLDLR, VOPP1, VPS33B, WWP1, YIF1B, ZBED5, ZC3H11A, ZC3H14, ZC4H2, ZCCHC10, ZFHX4, ZFP36, ZFP36L1, ZKSCAN3, ZNF592, ZNF839
